BRD-K08659289
Homo sapiens, Harmonizome dataset LINCS L1000 CMAP Chemical Perturbation Consensus Signatures

Set type: small molecule perturbation
Association: gene-small molecule associations by differential expression of gene following small molecule perturbation
Measurement: gene expression by L1000 assay

Increased expression (192):
ME2, RPP38, RPL39L, ECHDC1, IREB2, KCNK5, STX11, TXNL4A, LIMK2, IL12A, P2RY2, CFLAR, VAV3, CCKBR, PPCDC, NR6A1, ADISSP, TBC1D9B, MBD2, UBE2J1, TMPRSS5, PILRA, COL8A1, STK4, DAPK1,
ALDH1B1, SRSF1, BAX, CORT, MRPS12, PTAFR, LNPEP, CBX2, CDC37, RAB32, RABL6, AIRE, LILRB1, RNASEH1, MRPL33, THEM6, NTSR2, FAM174C, B3GNT2, MTAP, CLDN1, CCNG1, ABHD17B, SIGMAR1, ANXA3,
CTSS, SQOR, THOC7, AP1S1, HEATR1, PTGER3, HDC, CINP, IRF5, PLS1, ANAPC1, COX5A, ATRNL1, TBL1XR1, PDCD5, SLC24A2, GLRX3, CTSE, HOOK1, RPS17, ZNF536, FAM216A, LILRA3, URI1, EEF1B2,
STT3A, TIMM13, STRN, PAWR, CYB5B, ATP10A, ALAD, NPM1, SCRIB, CAPN11, SLC15A3, ZFTRAF1, SLC67A1-AS, IL12RB1, CCDC51, SPAG8, TMOD3, YIPF5, SNX5, CASP5, XRCC5, HSD3B2, TRIM25, CCL1, FUT7,
FDXR, PRMT2IP, RPRD1A, MRM1, ETFA, VIL1, PRMT5, STK17B, SIRPA, PRRG3, SLAMF7, PDCD1LG2, RAC2, CDKN2A, SPIN1, RFX2, TUBBP5, PRR7, NIPBL, CDX1, ID2, OR2S2, NEUROD6, EHMT1, PML,
SMAD4, ZNF711, LARGE1, TTPAL, PSMC3, RFX1, SERPINI2, PTENP1, ELF1, AGPS, SLC31A2, THUMPD2, CAB39L, ANKRD53, STIMATE, SIGLEC5, NDC1, TRMT61A, TNFRSF17, XRCC3, MGAT3, EIF2S1, INPP5D, E2F5, SPON1,
AZIN1, TMED9, RALB, DOK3, NOP56, MOCS3, CHRNG, WDR4, SIGLEC8, SLC18A2, EXD3, SOS1, CD70, QTRT1, TPGS2, SGPP1, TOMM22, TACR3, RCC1, PLXNB3, TCF3, GCNT4, HRH2, DCAKD, PPP5C,
RPE, SLC35F6, FGF22, LILRB3, AP5S1, TRIM5, PRND, NFYA, SLC10A2, CANX, NECTIN1, MST1R, DDA1, PGBD5, DOCK2, ITGA6, HNF4A

Decreased expression (147):
- FYN (FYN proto-oncogene, Src family tyrosine kinase)
- NUP88 (nucleoporin 88)
- CLEC3B (C-type lectin domain family 3 member B)
- CRTAP (cartilage associated protein)
- ACKR5 (atypical chemokine receptor 5)
- FKBP9 (FKBP prolyl isomerase 9)
- PPP2R5A (protein phosphatase 2 regulatory subunit B'alpha)
- PCOLCE (procollagen C-endopeptidase enhancer)
- PRAF2 (PRA1 domain family member 2)
- SSX1 (SSX family member 1)
- DERL2 (derlin 2)
- WDR45 (WD repeat domain 45)
- ASB8 (ankyrin repeat and SOCS box containing 8)
- ZCCHC8 (zinc finger CCHC-type containing 8)
- DDX6 (DEAD-box helicase 6)
- ATP6V0A4 (ATPase H+ transporting V0 subunit a4)
- CHMP7 (charged multivesicular body protein 7)
- ARMCX6 (armadillo repeat containing X-linked 6)
- EMC1 (ER membrane protein complex subunit 1)
- CISD1 (CDGSH iron sulfur domain 1)
- SIX2 (SIX homeobox 2)
- CSRP2 (cysteine and glycine rich protein 2)
- DCTN5 (dynactin subunit 5)
- UBE2L6 (ubiquitin conjugating enzyme E2 L6)
- CXXC4 (CXXC finger protein 4)
- MDK (midkine)
- NLRP1 (NLR family pyrin domain containing 1)
- KLF11 (KLF transcription factor 11)
- COL6A3 (collagen type VI alpha 3 chain)
- APP (amyloid beta precursor protein)
- TPST1 (tyrosylprotein sulfotransferase 1)
- PLEKHB2 (pleckstrin homology domain containing B2)
- TPST2 (tyrosylprotein sulfotransferase 2)
- STXBP1 (syntaxin binding protein 1)
- TENT4A (terminal nucleotidyltransferase 4A)
- KAZALD1 (Kazal type serine peptidase inhibitor domain 1)
- GLOD4 (glyoxalase domain containing 4)
- PCGF2 (polycomb group ring finger 2)
- CRY1 (cryptochrome circadian regulator 1)
- PHF8 (PHD finger protein 8)
- SNX6 (sorting nexin 6)
- USP36 (ubiquitin specific peptidase 36)
- PRAME (PRAME nuclear receptor transcriptional regulator)
- CLCN4 (Cl-/H+ antiporter 4)
- LGALS8 (galectin 8)
- B4GALT3 (beta-1,4-galactosyltransferase 3)
- RAE1 (ribonucleic acid export 1)
- JARID2 (jumonji and AT-rich interaction domain containing 2)
- LBH (LBH regulator of Wnt signaling pathway)
- RXRB (retinoid X receptor beta)
- DIO1 (iodothyronine deiodinase 1)
- DVL2 (dishevelled segment polarity protein 2)
- NAV2 (neuron navigator 2)
- ASB1 (ankyrin repeat and SOCS box containing 1)
- PRKAB1 (protein kinase AMP-activated non-catalytic subunit beta 1)
- COX7A1 (cytochrome c oxidase subunit 7A1)
- UAP1 (UDP-N-acetylglucosamine pyrophosphorylase 1)
- IGFBP6 (insulin like growth factor binding protein 6)
- MTRR (5-methyltetrahydrofolate-homocysteine methyltransferase reductase)
- MEA1 (male-enhanced antigen 1)
- FZD10 (frizzled class receptor 10)
- GRIK2 (glutamate ionotropic receptor kainate type subunit 2)
- TSN (translin)
- COL13A1 (collagen type XIII alpha 1 chain)
- NAV3 (neuron navigator 3)
- TERF2IP (TERF2 interacting protein)
- NMU (neuromedin U)
- CRABP2 (cellular retinoic acid binding protein 2)
- PYHIN1 (pyrin and HIN domain family member 1)
- PIK3IP1 (phosphoinositide-3-kinase interacting protein 1)
- VPS45 (vacuolar protein sorting 45 homolog)
- GTF2E2 (general transcription factor IIE subunit 2)
- SPG7 (SPG7 matrix AAA peptidase subunit, paraplegin)
- PIK3C3 (phosphatidylinositol 3-kinase catalytic subunit type 3)
- EPB41L5 (erythrocyte membrane protein band 4.1 like 5)
- BCL3 (BCL3 transcription coactivator)
- CYP1B1 (cytochrome P450 family 1 subfamily B member 1)
- HMGN2 (high mobility group nucleosomal binding domain 2)
- POLR2A (RNA polymerase II subunit A)
- TRPA1 (transient receptor potential cation channel subfamily A member 1)
- MEAF6 (MYST/Esa1 associated factor 6)
- TRMT5 (tRNA methyltransferase 5)
- KAT2B (lysine acetyltransferase 2B)
- SVEP1 (sushi, von Willebrand factor type A, EGF and pentraxin domain containing 1)
- PTHLH (parathyroid hormone like hormone)
- SYNM (synemin)
- TMEM41B (transmembrane protein 41B)
- CENPT (centromere protein T)
- IST1 (IST1 factor associated with ESCRT-III)
- ACKR1 (atypical chemokine receptor 1 (Duffy blood group))
- TBC1D15 (TBC1 domain family member 15)
- RUBCN (rubicon autophagy regulator)
- LMAN2L (lectin, mannose binding 2 like)
- ZAP70 (zeta chain of T cell receptor associated protein kinase 70)
- GSDMB (gasdermin B)
- ELMO2 (engulfment and cell motility 2)
- ZKSCAN8 (zinc finger with KRAB and SCAN domains 8)
- MAGED2 (MAGE family member D2)
- NAIP (NLR family apoptosis inhibitory protein)
- LEPROTL1 (leptin receptor overlapping transcript like 1)
- PRR14L (proline rich 14 like)
- NISCH (nischarin)
- TMSB15A (thymosin beta 15A)
- RAP1GAP (RAP1 GTPase activating protein)
- KLHDC2 (kelch domain containing 2)
- PIGT (phosphatidylinositol glycan anchor biosynthesis class T)
- BSDC1 (BSD domain containing 1)
- DDR2 (discoidin domain receptor tyrosine kinase 2)
- PCOLCE2 (procollagen C-endopeptidase enhancer 2)
- GAD1 (glutamate decarboxylase 1)
- GOLGA3 (golgin A3)
- TAF5 (TATA-box binding protein associated factor 5)
- GLCE (glucuronic acid epimerase)
- VASH2 (vasohibin 2)
- VPS4A (vacuolar protein sorting 4 homolog A)
- IL11RA (interleukin 11 receptor subunit alpha)
- BBS10 (Bardet-Biedl syndrome 10)
- ZC3H12A (zinc finger CCCH-type containing 12A)
- COL6A1 (collagen type VI alpha 1 chain)
- GLB1L (galactosidase beta 1 like)
- STAB2 (stabilin 2)
- RNF5 (ring finger protein 5)
- MMP2 (matrix metallopeptidase 2)
- RGS16 (regulator of G protein signaling 16)
- CXCL13 (C-X-C motif chemokine ligand 13)
- GOT2 (glutamic-oxaloacetic transaminase 2)
- VEGFA (vascular endothelial growth factor A)
- WWP2 (WW domain containing E3 ubiquitin protein ligase 2)
- MAN1C1 (mannosidase alpha class 1C member 1)
- TIPARP (TCDD inducible poly(ADP-ribose) polymerase)
- CCDC88A (coiled-coil and HOOK domain protein 88A)
- TBP (TATA-box binding protein)
- DNMBP (dynamin binding protein)
- PLOD1 (procollagen-lysine,2-oxoglutarate 5-dioxygenase 1)
- CTNS (cystinosin, lysosomal cystine transporter)
- HOXC10 (homeobox C10)
- MPRIP (myosin phosphatase Rho interacting protein)
- SLC25A11 (solute carrier family 25 member 11)
- EDC4 (enhancer of mRNA decapping 4)
- GHR (growth hormone receptor)
- TIMP1 (TIMP metallopeptidase inhibitor 1)
- CTSK (cathepsin K)
- VAMP4 (vesicle associated membrane protein 4)
- ECM1 (extracellular matrix protein 1)
- RTN1 (reticulon 1)
- KIRREL1 (kirre like nephrin family adhesion molecule 1)
- CEMIP2 (cell migration inducing hyaluronidase 2)
